Differentially Expressed Genes In HdhQ111 CD1 Mice (Middle Age Window) GSE88920
Homo sapiens, Enrichr library HDSigDB Human 2021

Study: GSE88920
Set type: gene signatures collected for Huntington's disease research
Resource: https://www.hdinhd.org/

Genes (18):
ARL16, CYP2A13, CYP2A6, CYP2A7, DDIT4L, GPX6, IFI27, IFI27L1, IFI27L2, IL17RC, KRT25, KRT9, NTS, PIPOX, PLK5, PTPRVP, SEC14L3, TMPRSS6
